Organism: Homo sapiens
Source: Harmonizome dataset Tahoe Therapeutics Tahoe 100M Perturbation Atlas
Set type: drug perturbation
Association: gene-drug perturbation associations by differential expression of gene following drug perturbation
Measurement: gene expression by RNA-seq

Increased expression (100):
- IGFBP3 (insulin like growth factor binding protein 3)
- MT2A (metallothionein 2A)
- DCBLD2 (discoidin, CUB and LCCL domain containing 2)
- ANGPTL4 (angiopoietin like 4)
- ERRFI1 (ERBB receptor feedback inhibitor 1)
- RPS12 (ribosomal protein S12)
- RPS3 (ribosomal protein S3)
- RPL36 (ribosomal protein L36)
- RPL26 (ribosomal protein L26)
- RPS8 (ribosomal protein S8)
- RPL23 (ribosomal protein L23)
- WWTR1 (WW domain containing transcription regulator 1)
- RPS17 (ribosomal protein S17)
- TPT1 (tumor protein, translationally-controlled 1)
- SVIL (supervillin)
- PRRC2C (proline rich coiled-coil 2C)
- HMGA2 (high mobility group AT-hook 2)
- FLNB (filamin B)
- RPL37A (ribosomal protein L37a)
- IFI6 (interferon alpha inducible protein 6)
- IGF2 (insulin like growth factor 2)
- PLEKHA4 (pleckstrin homology domain containing A4)
- EIF3A (eukaryotic translation initiation factor 3 subunit A)
- FAT1 (FAT atypical cadherin 1)
- IFI44L (interferon induced protein 44 like)
- EIF1 (eukaryotic translation initiation factor 1)
- HSPA8 (heat shock protein family A (Hsp70) member 8)
- RPL32 (ribosomal protein L32)
- KPNA4 (karyopherin subunit alpha 4)
- ARRDC3 (arrestin domain containing 3)
- NUMBL (NUMB like endocytic adaptor protein)
- SPTBN1 (spectrin beta, non-erythrocytic 1)
- RPL5 (ribosomal protein L5)
- RPS4X (ribosomal protein S4 X-linked)
- IFIT1 (interferon induced protein with tetratricopeptide repeats 1)
- SLC39A14 (solute carrier family 39 member 14)
- PTPRD (protein tyrosine phosphatase receptor type D)
- SLK (STE20 like kinase)
- AFDN (afadin, adherens junction formation factor)
- RPS27 (ribosomal protein S27)
- SMAD3 (SMAD family member 3)
- DLGAP4 (DLG associated protein 4)
- RPL36A (ribosomal protein L36a)
- RPS6 (ribosomal protein S6)
- RPS2 (ribosomal protein S2)
- SQSTM1 (sequestosome 1)
- MT1E (metallothionein 1E)
- SEPTIN9 (septin 9)
- YWHAG (tyrosine 3-monooxygenase/tryptophan 5-monooxygenase activation protein gamma)
- PHF14 (PHD finger protein 14)
- CEP290 (centrosomal protein 290)
- NRIP1 (nuclear receptor interacting protein 1)
- SCAPER (S-phase cyclin A associated protein in the ER)
- CTNNB1 (catenin beta 1)
- ITSN2 (intersectin 2)
- SMYD3 (SET and MYND domain containing 3)
- HELZ2 (helicase with zinc finger 2)
- CELF1 (CUGBP Elav-like family member 1)
- SPAG9 (sperm associated antigen 9)
- CCL5 (C-C motif chemokine ligand 5)
- H2AC6 (H2A clustered histone 6)
- NFE2L1 (NFE2 like bZIP transcription factor 1)
- MMP14 (matrix metallopeptidase 14)
- SEMA4B (semaphorin 4B)
- PHC2 (polyhomeotic homolog 2)
- RACK1 (receptor for activated C kinase 1)
- PARP4 (poly(ADP-ribose) polymerase family member 4)
- IGF2BP2 (insulin like growth factor 2 mRNA binding protein 2)
- PMP22 (peripheral myelin protein 22)
- KLF6 (KLF transcription factor 6)
- WNT9A (Wnt family member 9A)
- SPSB1 (splA/ryanodine receptor domain and SOCS box containing 1)
- RPS15 (ribosomal protein S15)
- SOX9 (SRY-box transcription factor 9)
- ZMIZ1 (zinc finger MIZ-type containing 1)
- RBFOX1 (RNA binding fox-1 homolog 1)
- PLEC (plectin)
- EZR (ezrin)
- ZC3H12B (zinc finger CCCH-type containing 12B)
- SETBP1 (SET binding protein 1)
- TNFRSF12A (TNF receptor superfamily member 12A)
- CAMK2D (calcium/calmodulin dependent protein kinase II delta)
- DHRS3 (dehydrogenase/reductase 3)
- DNAJB1 (DnaJ heat shock protein family (Hsp40) member B1)
- TSC22D1 (TSC22 domain family member 1)
- OXSR1 (oxidative stress responsive kinase 1)
- PPP2R2A (protein phosphatase 2 regulatory subunit Balpha)
- RALGAPA2 (Ral GTPase activating protein catalytic subunit alpha 2)
- HNRNPDL (heterogeneous nuclear ribonucleoprotein D like)
- PRELID2 (PRELI domain containing 2)
- PRKN (parkin RBR E3 ubiquitin protein ligase)
- SLC25A37 (solute carrier family 25 member 37)
- EIF4H (eukaryotic translation initiation factor 4H)
- MBNL1 (muscleblind like splicing regulator 1)
- TRIM25 (tripartite motif containing 25)
- APP (amyloid beta precursor protein)
- BCL2L1 (BCL2 like 1)
- FBXL3 (F-box and leucine rich repeat protein 3)
- PRRC2B (proline rich coiled-coil 2B)
- PLA2G4C (phospholipase A2 group IVC)

Decreased expression (100):
VIM, FN1, COL1A2, TIMP3, COL1A1, POTEF, SERPINE1, CDH13, FNDC3B, COL6A1, INHBA, HSP90B1, COL6A2, B2M, PDIA3, GBE1, HSPA5, TPM4, SPARC, TMSB10, GOLGA4, ZEB1, FRMD4A, MMP12, PGK1,
TPM1, RAB7A, TNS3, TENT5A, ZFP36L1, GAPDH, ERO1A, DLG1, PTPRG, NAV1, FTL, AGAP1, PTMA, S100A6, P4HA2, CXCL8, SETD5, F3, ZMYND8, NRP1, MARCKS, GLIS3, GNAS, CD109, ITGA1,
P4HB, DSTN, RRBP1, CALD1, PLOD2, MYH9, ITGA11, PSD3, JARID2, TNNC1, MMP2, PKM, VCAN, NBAS, LOC112694756, UBR5, ZBTB20, RAB1A, CTSB, LPP, RBMS3, APCDD1L, PAG1, IQGAP1, BCAT1,
MEF2A, SEMA5A, CAPZB, ARL4C, EML5, ADAM12, FAM20C, ROBO1, MSN, THBS1, VCL, TMEM178B, CADM1, ITPR1, LOXL2, STC1, LPAR1, SLC24A3, SERPINH1, ZC3HAV1, TMEM263, HDLBP, EXT1, DIP2C, PHLDA1

Gene set: (R)-Verapamil (hydrochloride)_RPMI-7951
(R)-Verapamil (hydrochloride) perturbation in RPMI-7951 cell line (Tahoe Therapeutics)
